# vitamin c DB00126 mouse GSE19379 sample 3512

Organism: Mus musculus
Source: Enrichr library Drug Perturbations from GEO
Set type: genes differentially expressed after treatment with a drug or compound
Resource: http://www.ncbi.nlm.nih.gov/geo/

Up-regulated or higher (345):
Lgals7, Obox3, Magea5, Mbp, Or7c70, Chil3, Cpxm1, AI607873, Vaultrc5, Adh7, Khdc1a, Gbp3, Nnat, Oas1b, Gm12888, Ca13, Mc3r, Cubn, Zfp961, Abcc4, Npy2r, Clec3b, H4c6, Fetub, Rigi,
Plac8, Slc12a8, Platr8, Alg13, Phf11d, 9930111J21Rik2, Lama1, Hdac9, Pcbd1, Lrrc4, Myl9, Ifit1, Parp12, Tmem184a, Trim30a, Stat1, 2900060B14Rik, Duxbl1, Igfbpl1, Ddx60, Gfod1, Ccl8, Il18, Ifit3, Gstm6,
Arhgef26, C1qtnf1, Mboat1, Il1rl2, Parp14, Or8b3b, Adh1, Slfn8, Mpzl2, Stat2, Tcf19, Or10al3, Drp2, Lgals9, Tgm3, Gbp2, Ubxn8, Steap3, Gm4884, Xaf1, Tmem71, Gbp6, Gbp7, Rergl, Klrc3,
Pole, Krr1, Iigp1b, H2-T24, Syk, Entpd1, Srd5a1, Irgm2, Ampd3, Gbp9, Lbp, Gtf3c2, Insm1, Hdac6, Dmgdh, Parvb, Irf7, Ube2l6, Bst2, Btg1c, Myef2l, Ifit3b, BC026585, Cldn12, Ifi47,
Avil, Ranbp17, Rtp4, Scube3, Defb8, Arsi, Adamts5, Gstp2, Bmp6, Lgals3bp, Ccdc190, Trappc13, Gpnmb, Tuba3b, Dimt1, Cmpk2, Gm13749, Slc27a3, H2ac15, Mir101b, Gdf3, Ada, Lvrn, Gvin1, Cabcoco1,
Or4c10b, Ifitm3, Ankrd1, Fbxw22, Cd180, Nap1l1, Cfb, Cyp27a1, Itgb4, Nat8f6, Lrmda, Or2y7, Ca3, Gstt2, Cdca7, Or4c118, Lrrn1, Cxcr4, Srbd1, Ly6i, Trpm3, Morc1, Clec2g, Tmem106a, Dhx58,
Dpys, V1rd18, Sh2d1b2, Abcc12, Irak3, Bhmt2, Vmn1r44, Lcn5, Sncg, Ahsg, Ifitm1, Alkbh6, Pm20d1, Fam169b, Renbp, Ddit4l, Spaca1, Snord47, Ly75, Sh3rf2, As3mt, Apba2, Tfcp2l1, Aox3, Iah1,
Styxl2, Rnf213, Gdpgp1, BC067074, Herc6, Slc10a4, Atp6v0d2, Myocd, St6galnac1, Lgi2, Trpc5os, Coq3, Qrfp, BC002059, Gch1, Lipo1, Fmo1, Sprr2f, Or7e178, Xdh, C130073F10Rik, Ret, Plp1, Sostdc1, Oasl2,
Tspan32, Clic3, Rtkn2, Prdm9, Tbccd1, Mbnl3, Tek, Apol9b, Chst3, Gna14, Sbspon, Ly6e, Or4z4, Vtcn1, 1700001J11Rik, Fbxw24, Ddc, Nipal2, Oas1a, Rpp40, Gas2l3, Lrrc74a, Il2rg, Gbp4, Gm5431,
Mx2, Cpa4, Ecel1, Ifih1, Susd2, Arhgef10l, Ogdh, Ugt2b38, Strip2, Or4k39, Slc13a5, Tph1, Nanog, Rsad2, Shisal2b, Ifi44, Ly6c1, Srgn, Dpp4, Fgf7, Scube1, Lipf, Apobec1, Fbxo32, Aldh1l1,
Twf2, Vmn2r86, Pla2g4c, Dytn, Ace, Ctsk, Scn10a, Tyrp1, Mtfr2, Nefl, Lum, Entrep1, Tlr2, Ecsit, Myoz2, Usp18, Irgm1, Tspan8, Sp100, Igkv4-55, Lifr, Fcgr2b, Zfp667, Acsm3, Col6a5,
Nat8f7, H4c8, Uqcc5, Gda, Itpr2, Ccdc138, Btla, Akr1c18, Rcan2, Vcf2, Rasl2-9, H2-M10.1, Bmx, Tdpoz3, Serpina1c, Ildr1, Zbp1, Omg, Vsnl1, Mansc1, Krt80, Vmn1r174, Arhgap26, Bex4, Usp17ld,
Naip7, Pramel27, Cd59b, Fem1a, Oas2, Gins1, H2-T22, Gbp11, Gm5709, Upp1, Gpr143, Kng2, Nefm, C2, Mfsd2a, Or5ac16, Iigp1c, Kng1, Dtx3l, Itih5, Mdk, Hus1, Frrs1, Adam19, Or5t15,
Csf1, Oas3, Hpgd, Rab3c, Lgals3, Rarres1, Lefty1, C1ra, Lpcat2, Unc93a2, Gpa33, Rab3b, Npas2, Ifitm6, Ifi208, Cylc1, Ppargc1a, Tgtp1, Mustn1, Phf11c

Down-regulated or lower (255):
1700029M20Rik, 4921511C20Rik, 9530091C08Rik, 9930014A18Rik, A530064D06RIK, Abi3bp, Adam30, Adamts3, Adgrb3, Adgrv1, Alcam, Aldh1l2, Ankrd37, Anxa10, Aplp1, Ar, Arhgap20, Arhgap32, Asns, Aspn, Atf5, AW551984, Bend5, Bnip3, Btbd3,
Btg1, Cabs1, Cacng7, Calb1, Camk2n1, Ccdc3, Ccer1, Cd55, Cdh13, Cdo1, Cfh, Chml, Chmp4c, Chodl, Cnksr2, Cnr2, Col11a1, Csn1s1, Cst9, Cttnbp2, Cxcl2, Cyb5r1, Cyp2j6, Dab1, Dach1,
Ddit3, Defb34, Dgkb, Dhrs3, Ear6, Edil3, Efhd1, Egflam, Elavl2, Evx1, Faah, Fabp7, Fam131b, Fat4, Fcrl2, Ferd3l, Fgd5, Fgf13, Fgf9, Fibin, Fjx1, Foxd2, Fzd4, Gabra1, Gabrb2,
Gabre, Gad2, Garin1a, Gdf6, Gm14403, Gm14430, Gm5113, Gm5409, Gnai1, Golim4, Gpm6a, Gpr15lg, Gpr165, Gpr21, Gpr50, Gucy1b1, Gypc, H1f9, H2ac25, Hapln1, Hbegf, Hcn1, Hnf4g, Hoxd10, Igfbp3,
Igfbp5, Itm2a, Kcnh5, Kcnj12, Kcnj4, Kcnj5, Klk14, Lgalsl2, Lgr5, LOC100045026, Lpo, Lrrc3, Lst1, Ltbp4, Luzp2, Mamld1, Marchf4, Mir181b-1, Mir218-1, Mir30c-1, Mir503, Mmp3, Mrc1, Mrgpra9, Ms4a6d,
Mthfd2, Mzf1, Nabp1, Naf1, Nanos1, Narf, Nat8l, Ncam1, Ncam2, Ndnf, Ndufv3, Nfat5, Ngfr, Nppc, Nr2f1, Nr4a1, Nr4a2, Nr4a3, Nrcam, Nrep, Nrn1, Nrp2, Nxph2, Nyx, Olfr100,
Olig1, Olr1, Or10ag56, Or10ak9, Or10j3, Or14c40, Or1j21, Or1o3, Or2a56, Or4a76, Or4b1, Or4g17, Or52e5, Or6c69b, Or6n2, Or8g18, Or8k23, Or8k38, P4ha1, P4ha2, Pcdh10, Pcdh11x, Pcdh17, Pcdh9, Pde10a,
Pde7b, Pde8a, Pdk1, Peg3, Pfkl, Phyhd1, Pi15, Plscr1l1, Ccn3, Podn, Pop1, Pou5f1-rs4, Ppp3ca, Prrg3, Prss1, Prss3, Prss3b, Prss3l, Ptgs2, Ptprd, Ptprr, Ptprz1, Rgmb, Rnf225, Rpe65,
Sema3c, Sema3d, Sema5a, Sfn, Spp1, Shisa3, Skil, Slc16a3, Slc22a27, Slc24a3, Slc2a1, Slc44a5, Slc67a2, Slc6a9, Sod3, Spcs1, Spock3, Sry, Sstr5, Stc1, Stc2, Stxbp5l, Svs3b, Syt1, Tac1,
Tacr3, Tafa1, Tceal6, Tcp11l2, Tes, Timp3, Tmeff2, Tmem215, Tmem255a, Tmtc1, Tnc, Tnfaip6, Tnfsf9, Tox, Treml4, Trib3, Trpc4, Try10, Tslp, Tuft1, Tusc3, Uqcc6, Usp17la, Vldlr, Vmn1r89,
Zfp112, Zfp184, Zfp280b, Zfp616, Zfp830

Study: GSE19379
